Set: CPC016 HT29 6H-sb 202190-10.0
Species: Homo sapiens
Database: Enrichr library LINCS L1000 Chem Pert
Set type: genes differentially expressed after treatment with a drug or compound
Resource: https://clue.io/

Up-regulated or higher (18):
ACOX1 ADH5 AGPAT5 AP3D1 C5 CASKIN2 CTDSP1 CYP2W1 DCAF11 DYNC1LI2 EI24 FZD9 IMPDH1 NALF2 PVR RTN3 TMEM109 VCL

Down-regulated or lower (62):
ACSBG1, AKR1B1, AKR1C1, AMACR, AMDHD2, APEH, APOC1, AQP7, ARHGAP22, ARHGAP35, ASIC2, ASMT, ASMTL, ATP2B1, ATRX, AURKA, BAHCC1, BBIP1, BHLHE40, BZW1, CARMIL1, CCDC15, CDC40, CDC42EP2, CDC42EP4,
CDK10, CHMP1B, CHP2, COL4A3, DDIT4, DIP2C, DPP6, DTNA, ECEL1, EPHA3, FAM13A, FAM149B1, FAM153A, GABRR2, GPR22, H2BC8, HAVCR1, HDAC6, HEMK1, HLA-DRA, HSF1, IKBKB, ITCH, KCNF1, LINC01565,
MTCL1, NALF1, NOS3, NPRL2, PHKG2, PPIL2, RAC2, RBM6, SH3BP5, SMNDC1, TCERG1, URI1
